Organism: Homo sapiens
Source: Enrichr library LINCS L1000 Chem Pert Consensus Sigs
Set type: genes differentially expressed after treatment with a drug or compound
Resource: https://maayanlab.cloud/sigcom-lincs/#/Download

Up-regulated or higher (248):
ITIH2 BANK1 MAPK1IP1L TXNDC9 PTK7 VWA1 DIRAS3 SHC1 EIF5B MMP13 FLNB RSAD2 IFIT5 ZNF117 CES1 IGFBP6 SULF1 B3GNT2 AHNAK2 FLRT2 AKAP7 KHNYN ACVR1 TNFRSF12A HIPK3
RGS4 FAP PILRB ADH1B AKR1C1 TIMP3 AHSG SFTPB MAN1A1 TRIM22 RHOD SPRY4 AMPD3 LYPD1 OSMR SMTN ACSL1 ATP1A1 STX1A CD59 EREG COBLL1 ZNF587 TM7SF2 POLR1C
ZNF586 ZNF304 FGL1 MRPS16 CCN2 COL2A1 LGALS3BP KIF14 CILP PSMB5 RIF1 CHI3L1 REEP1 RNF128 APOH EPHX1 MDFIC LAMB1 AKR1C3 LEF1 TAGLN2 SMAGP GOLM1 OXA1L C9
CLIC1 TESC SLC25A14 TOMM34 LTBP3 HP ASPN ABCB4 PTGIS AKR1C2 SYNJ2 KCNS3 FPGS APOA2 HMGCS2 FAH ELN DLC1 PSMD13 ZNF544 STEAP1 QDPR SORBS1 MT1E CPB2
TSPAN13 IPO13 ITGBL1 MTERF3 COMP TMEM259 UCHL1 PLEK2 RELN EML4 BSPRY ALB F3 SPINK1 SFRP4 RFC2 MEF2A RUBCNL PERP PLAU CDS1 INHBA SHB SLC20A1 AMIGO2
F5 TGFB1 SERPINA7 MOXD1 IFIH1 SERPINE2 CDC37L1 TUBB3 FBLN1 ERP29 UGT2B4 PRG2 ID1 GOT2 LRRC15 AMBP CKS2 ELK3 STEAP3 MBL2 ECM1 SDC1 DKK1 STIMATE ITGA10
CDC42EP3 RBP4 ZNF551 CPB1 FOXC1 TTPAL A2M PMEPA1 PPIF NPY THBS4 ATP6V0E1 SIRT3 PLCG2 OAS2 BLNK PSMA6 SCG5 TUBB4B GAL EML3 CERS2 CFI GLS IFITM3
SEMA3C IFI44 PRG4 CFB ZNF468 USP6NL CLIP2 AUTS2 EPB41L4B CD44 NTM CYP1B1 SEMA3A ATP6V1D STK39 SLC16A7 ALDH1A3 PTGER3 VTN ORM1 CD151 AZGP1 SNRNP200 TMED9 MGP
TM4SF4 UBQLN2 ALCAM RERE COL10A1 BST2 PPP1R1A MN1 ESRP2 TGFBR2 THBS2 COQ8A AAMDC MEX3D TAGLN COL11A1 SLC46A3 SERPIND1 DNAJA3 GTF2I G0S2 C6 ALG8 GC DHCR7
FXYD5 TBL2 SRPX2 VTCN1 PPL CALD1 RAB3B MYO1B MET ENPP1 CYP2C8 ATP10A CTDSPL PAK1 EPHA3 TTR SLIT2 CRP TUBA4A FGG THBS1 AGT PLN

Down-regulated or lower (248):
UGT2B17, TMEM176A, TCIM, IL32, TMEM45A, RAP2B, CLCA2, DEGS1, CDC42SE1, MME, MAGEA3, LCK, MAGEA6, S100A12, CEACAM5, NTS, BMP7, PPP1R16B, ITGAL, EGLN3, CAPN6, BCAS3, PMP22, PER2, HERPUD1,
SUB1, CEACAM7, MMP10, CRYAB, PRUNE2, RIMS3, ANK2, C1QA, KLF4, NTRK2, CYP1A1, PTGDS, PI3, HEPH, MMP12, RAP2A, TFF3, RRAD, SPINK4, S100A7, KCNJ16, DDIT4, FAM107A, DDX3X, PLPP3,
CLCA4, DSG3, CLDND1, CFD, IGSF3, INAVA, SUCLG2, ABCG2, SERPINB4, AOC1, DCLK1, MTA1, TOB1, CXCL14, CORO1A, COL7A1, BEX4, TCN1, HSPB8, KRT14, CBS, LGALS2, PLTP, RHOBTB3, DCTN6,
MAOB, PUF60, TOX, SAMSN1, PIGR, HOXB7, ATXN1, PDZRN3, FABP7, STON1, LY6D, PLCB1, IMPA1, RBM34, PDGFRA, CA4, S100A14, MGAM, FCER1G, FYB1, CD86, SPG11, TMEM100, EDN3, CALML3,
DEFA6, KDM3A, ITK, DRC9, BBOX1, PFKFB3, PIP, ATF3, VWF, SERPINA1, ARHGAP6, DEFA5, RNF138, QKI, SLC39A8, ZNF652, GPM6B, NRCAM, MAGEA12, NCF4, PIP4K2A, MARCKS, TP63, TBC1D4, NID2,
SNAP23, SERPINB3, HNRNPH3, GNG11, SPOCK2, SLC7A11, HK2, ITM2C, POU2AF1, MAPK6, TLR4, KRT1, BBX, LMCD1, CLCA1, RASSF4, TMEM176B, ACKR3, CPM, CCL13, REG3A, TCEA1, S100P, C1QB, TOMM20,
PDZK1IP1, GPM6A, GSTA4, COTL1, LMO4, FCGBP, SPART, NCK1, CHST2, MUC2, DUOX2, TSPAN12, AKAP12, JMJD6, IFI16, PRPSAP1, FAR2, ZG16, PALLD, RUNX3, MUC4, NLGN4X, MID1, PLAT, SPARCL1,
TFF1, OLFM4, ZMYM2, CHN1, JAM3, FOSB, NCOA1, GZMB, CSTA, SLC24A3, AQP3, DSC3, VPS28, IL2RB, SLC7A7, RASSF2, DNASE1L3, REG1B, ENTPD1, AGA, SLC39A4, CP, GABRP, CRK, DMBT1,
S100A9, FXR1, SUV39H1, TFAP2C, FOXJ3, TNC, FGL2, ITM2A, MYLIP, PITPNC1, SLC27A3, CCNB2, OLIG2, RGS10, KRT13, SEMA6A, CD14, NID1, CD163, CFDP1, FABP5, CASP10, CYBA, CST3, SPINK5,
SERPINB9, CALML5, SMPDL3A, SLC2A1, CTSC, GALC, ATG3, NRN1, CTBP2, SLC6A8, MFNG, DLK1, GPSM3, CLU, NLGN1, CSRP2, MXI1, HEY1, REG1A, TNFRSF17, CD3D, SAP18, BHLHE41

Gene list: BOX-5
